# CPC009 HEPG2 6H-BRD-K15716662-10.0

Organism: Homo sapiens
Source: Enrichr library LINCS L1000 Chem Pert
Set type: genes differentially expressed after treatment with a drug or compound
Resource: https://clue.io/

Up-regulated or higher (89):
ATP11A, AKR1B1, CACNG4, FGF5, CHD8, ITM2B, FAIM, KIF18B, XPO7, IL16, BCLAF1, ARL6IP1, RAB11FIP2, GTF2E2, CD44, KAT7, CCL18, APMAP, ZNF512B, H4C4, CCL25, HNRNPAB, JPT2, PPFIBP2, ESR1,
APBB2, TPI1, GABRB3, DHRS7, CALU, SH3BP5, AASS, UTP14A, DRD1, PPIA, GGCX, FBXL12, GLP2R, CACNG5, PRY, ARHGAP35, ADAMTS7, MROH9, TAF1A, ATP2B3, EN1, ANXA2P1, ATG4A, NALF2, NABP1,
KIRREL1, PPP2R5D, C11orf71, AQP1, ATP2C1, ASIC2, TGFB2, BAP1, WSB1, RAD50, SMNDC1, ACSBG1, ZNF148, SLC5A6, CCDC59, ARHGAP33, ALG8, ECD, HNRNPA3, HNF4G, RIPOR1, HOMER2, PPIL2, ABCA5, RAMP2,
PDE4DIP, CDC14B, CEP72, PRCP, DGCR11, CCR9, CCKBR, CARMIL1, HLA-DRA, ATP1A1, CYLD, DPM2, LAP3, CDK19

Down-regulated or lower (61):
- ABCC6 (ATP binding cassette subfamily C member 6)
- ACAA1 (acetyl-CoA acyltransferase 1)
- AGGF1 (angiogenic factor with G-patch and FHA domains 1)
- AKR7A3 (aldo-keto reductase family 7 member A3)
- ALDH9A1 (aldehyde dehydrogenase 9 family member A1)
- ANK2 (ankyrin 2)
- ANKLE2 (ankyrin repeat and LEM domain containing 2)
- ANO2 (anoctamin 2)
- ATF4 (activating transcription factor 4)
- BAHD1 (bromo adjacent homology domain containing 1)
- CALD1 (caldesmon 1)
- CASP10 (caspase 10)
- CBX4 (chromobox 4)
- CCND3 (cyclin D3)
- CDK1 (cyclin dependent kinase 1)
- CDK6 (cyclin dependent kinase 6)
- CENPC (centromere protein C)
- CEP170 (centrosomal protein 170)
- CLEC16A (C-type lectin domain containing 16A)
- COL8A1 (collagen type VIII alpha 1 chain)
- CTSD (cathepsin D)
- CTTN (cortactin)
- DCTN5 (dynactin subunit 5)
- DDX27 (DEAD-box helicase 27)
- DHRS2 (dehydrogenase/reductase 2)
- DOCK6 (dedicator of cytokinesis 6)
- DPY19L2P2 (DPY19L2 pseudogene 2)
- DR1 (down-regulator of transcription 1)
- EGFR (epidermal growth factor receptor)
- EML3 (EMAP like 3)
- ERAP1 (endoplasmic reticulum aminopeptidase 1)
- FOXO4 (forkhead box O4)
- GNAT1 (G protein subunit alpha transducin 1)
- HELZ (helicase with zinc finger)
- HFE (homeostatic iron regulator)
- HHEX (hematopoietically expressed homeobox)
- HOXD10 (homeobox D10)
- HSPH1 (heat shock protein family H (Hsp110) member 1)
- IDH2 (isocitrate dehydrogenase (NADP(+)) 2)
- IGL (immunoglobulin lambda locus)
- ISL1 (ISL LIM homeobox 1)
- KNOP1 (lysine rich nucleolar protein 1)
- KRIT1 (KRIT1 ankyrin repeat containing)
- LILRB3 (leukocyte immunoglobulin like receptor B3)
- LINC00588 (long independently transcribed non-coding RNA 588)
- MELK (maternal embryonic leucine zipper kinase)
- NPEPL1 (aminopeptidase like 1)
- PLEKHH3 (pleckstrin homology, MyTH4 and FERM domain containing H3)
- PLP1 (proteolipid protein 1)
- PLXNA1 (plexin A1)
- PXDC1 (PX domain containing 1)
- RFPL2 (ret finger protein like 2)
- RFX1 (regulatory factor X1)
- SIKE1 (suppressor of IKBKE 1)
- SLC22A1 (solute carrier family 22 member 1)
- SLC30A10 (solute carrier family 30 member 10)
- SLC3A2 (solute carrier family 3 member 2)
- SPINK2 (serine peptidase inhibitor Kazal type 2)
- TEFM (transcription elongation factor, mitochondrial)
- VCP (valosin containing protein)
- ZNF638 (zinc finger protein 638)
